Organism: Homo sapiens
Source: Enrichr library LINCS L1000 Chem Pert
Set type: genes differentially expressed after treatment with a drug or compound
Resource: https://clue.io/

Up-regulated or higher (63):
- CBLL1 (Cbl proto-oncogene like 1)
- AP1S1 (adaptor related protein complex 1 subunit sigma 1)
- FAM13B (family with sequence similarity 13 member B)
- CTF1 (cardiotrophin 1)
- FBXO9 (F-box protein 9)
- ZNHIT6 (zinc finger HIT-type containing 6)
- IL16 (interleukin 16)
- CDH3 (cadherin 3)
- CPED1 (cadherin like and PC-esterase domain containing 1)
- DCAF10 (DDB1 and CUL4 associated factor 10)
- CCL25 (C-C motif chemokine ligand 25)
- DNAH9 (dynein axonemal heavy chain 9)
- PTPN21 (protein tyrosine phosphatase non-receptor type 21)
- RBM15B (RNA binding motif protein 15B)
- EPOR (erythropoietin receptor)
- UBE2C (ubiquitin conjugating enzyme E2 C)
- CABP5 (calcium binding protein 5)
- JUN (Jun proto-oncogene, AP-1 transcription factor subunit)
- SLC27A3 (solute carrier family 27 member 3)
- CYP2W1 (cytochrome P450 family 2 subfamily W member 1)
- GAPDH (glyceraldehyde-3-phosphate dehydrogenase)
- ADH5 (alcohol dehydrogenase 5 (class III), chi polypeptide)
- DYNC2LI1 (dynein cytoplasmic 2 light intermediate chain 1)
- ERLIN1 (ER lipid raft associated 1)
- CROCC (ciliary rootlet coiled-coil, rootletin)
- CD40 (CD40 molecule)
- ARHGEF3 (Rho guanine nucleotide exchange factor 3)
- STX1A (syntaxin 1A)
- HLF (HLF transcription factor, PAR bZIP family member)
- HECW1 (HECT, C2 and WW domain containing E3 ubiquitin protein ligase 1)
- ANP32A (acidic nuclear phosphoprotein 32 family member A)
- SNCA (synuclein alpha)
- CDHR1 (cadherin related family member 1)
- ARID5A (AT-rich interaction domain 5A)
- HSD17B11 (hydroxysteroid 17-beta dehydrogenase 11)
- BCL2L14 (BCL2 like 14)
- CPA4 (carboxypeptidase A4)
- MAPKBP1 (mitogen-activated protein kinase binding protein 1)
- THAP11 (THAP domain containing 11)
- SMNDC1 (survival motor neuron domain containing 1)
- ARHGEF6 (Rac/Cdc42 guanine nucleotide exchange factor 6)
- CD80 (CD80 molecule)
- ADAM10 (ADAM metallopeptidase domain 10)
- PPARG (peroxisome proliferator activated receptor gamma)
- CYP2J2 (cytochrome P450 family 2 subfamily J member 2)
- MAIP1 (matrix AAA peptidase interacting protein 1)
- TRIM13 (tripartite motif containing 13)
- CEP76 (centrosomal protein 76)
- NOP14-AS1 (NOP14 antisense RNA 1)
- CTSL (cathepsin L)
- DRD2 (dopamine receptor D2)
- GYS1 (glycogen synthase 1)
- ADCY2 (adenylate cyclase 2)
- ZNHIT2 (zinc finger HIT-type containing 2)
- COL8A2 (collagen type VIII alpha 2 chain)
- MNAT1 (MNAT1 component of CDK activating kinase)
- C2CD5 (C2 calcium dependent domain containing 5)
- PTK2B (protein tyrosine kinase 2 beta)
- PRKAG2 (protein kinase AMP-activated non-catalytic subunit gamma 2)
- STXBP2 (syntaxin binding protein 2)
- ASRGL1 (asparaginase and isoaspartyl peptidase 1)
- GRID2 (glutamate ionotropic receptor delta type subunit 2)
- ADAM23 (ADAM metallopeptidase domain 23)

Down-regulated or lower (13):
ABHD6 AFF1 BTD C6orf62 CCHCR1 COPZ1 DRD1 HSPH1 IGHM MELK MYO1F PPWD1 ZNF586

Gene set: CPC013 A375 6H-BRD-K97764662-10.0
